Gene list: Chlorhexidine (diacetate)_LS 180
Species: Homo sapiens
Database: Harmonizome dataset Tahoe Therapeutics Tahoe 100M Perturbation Atlas
Description: Chlorhexidine (diacetate) perturbation in LS 180 cell line (Tahoe Therapeutics)
Set type: drug perturbation
Association: gene-drug perturbation associations by differential expression of gene following drug perturbation
Measurement: gene expression by RNA-seq

Increased expression (100):
NDRG1, TNS4, CEMIP, RPL35A, RPS12, FAT1, HNRNPA1, SPTBN1, MDM2, RPS19, RPL26, CADPS, GPRC5A, ONECUT3, MYH9, RPS2, RPL37A, LDHA, MLEC, RPL17-C18orf32, DSPP, KCNK1, ABHD2, FBXW7, KDM7A,
SLC2A1, RPS8, PRSS3, HSPA8, P4HA1, TMEM45B, FAM13A, ANXA11, EREG, RPL9, KLF6, SERPINB1, LAMB3, PGK1, USP6NL, MT2A, CEACAM5, PLAUR, RNF43, RPL11, DERA, PRAG1, ZNF292, TGFBR2, RPL23,
PRELID2, RPL3, AREG, PIGR, ETS2, RPL7, SRRM2, MINK1, MACF1, ABHD17C, RPS17, CD46, AFDN, NKD1, LRRFIP1, VASP, ITPRID2, ITGB4, SPRED1, TNFRSF10B, MUC13, EEF1A1, KLF3, NEBL, TRIM2,
SLK, EPCAM, KIF5B, MICAL2, RPS7, SRSF5, ANKRD11, TPM3, HMGA1, CAB39, ACTN4, PELI1, MPRIP, VDR, SET, PTCH1, GPA33, SHROOM3, TBC1D5, SLCO1B3, RPL36, EPHA2, PFN1, RBCK1, RPL12

Decreased expression (100):
GAPDH, HSP90B1, HSPA5, NPSR1, PTMA, AHNAK, UBC, ACTG1, RPS27A, PDIA4, PKM, ANTXR2, CANX, POTEF, BCAT1, PITPNC1, GRIN2B, P4HB, PDIA3, TPT1, CCND1, FHIT, SLC35F3, GREB1L, AGR2,
BTG1, NPM1, HERPUD1, RPS24, PTPRK, PTGES3, LOC112694756, IARS1, PSD3, S100A6, ASH1L, VCL, HDLBP, ATP5F1B, RPL14, TUBB, RNF217, ECT2, DLG1, CCNI, NRN1, AP2B1, AGAP1, GLG1, ZSWIM6,
EIF4A1, RRBP1, ZBTB20, CLOCK, PLEKHB2, RBM25, RTN3, IQGAP1, TUBA1B, PCBP2, RHOA, ALCAM, NPR2, EXT1, SLC7A11, FBXO11, EIF4A2, MAML2, SLC38A2, EIF3A, FUT8, HSPD1, COPB1, DIAPH2, PNRC1,
ABLIM1, LRCH1, SLC7A1, IMMP2L, PPIB, PSMD14, GNB1, DENND1A, TOP1, ZFC3H1, BZW1, SCD, DEK, GCC2, STAU1, SPDYA, ZNF638, B4GALNT3, RPL28, JUN, RAB10, BRD2, LSAMP, FUS, TPM4
